# POU5F1 KD MOUSE GSE56853 CREEDSID GENE 1336

Organism: Mus musculus
Source: Enrichr library TF Perturbations Followed by Expression
Set type: genes differentially expressed after knockdown, knockout, mutation or overexpression of the named gene
Resource: http://www.ncbi.nlm.nih.gov/geo/

Up-regulated or higher (355):
Tspan12 NR1I4 Dmkn Tor1aip1 Cldn4 Hoxc8 Errfi1 Plac1 Atf3 Tmem9b Chpt1 Gadd45g Sdc4 Phc2 Ptgs2 Reep5 Pnliprp2 Irx3 Msx2 B2m P2rx4 Cebpb Gjb5 Amfr Hmgb3
Pparg Patj Unc5b Dll3 Col5a2 Sgce Serpine2 Ckb Rai1 Tpbg Fgfbp1 Col4a2 Zmynd8 Mep1b Lpp Ralgds Gbp2 Hjurp Slc16a6 Sct Neat1 Ptprz1 Lclat1 P4ha2 Wnt5a
Pkdcc Tubb6 S100a6 Tmem163 Hmga2 Mogat2 Tmem37 Podxl Efnb2 Parva Nrip1 Gramd1a Lix1 Gpc3 Gata6 Cidea Hmox1 Slc46a1 Igf2r Serping1 Ptpn9 Dkkl1 Pdpn Peg3 Stard10
Tlr2 Zdhhc2 Phlda3 Cbln1 Dner Slc25a20 Rhou Psap Cdc42ep1 Dynlt3 Arhgap21 Phldb2 Cdkn1c Snord47 H4c2 Il10rb Tnnc1 Cbx4 Adam9 Acsl4 Myh9 Lcp1 Tmed3 St3gal5 Cited1
Smpd1 Alcam Irs2 Tspan9 Slc2a3 Fgg Serpinh1 Phactr1 Ptgr1 Slc22a23 Peg10 Trio Sfmbt2 Itga6 Ctsd Sfswap Acta2 Creg1 Akap9 Rell1 Cdh2 Tmprss2 Nrp2 Col11a1 Slc2a1
Cln6 Bhmt Med12l Itgb5 Tpm1 Id2 Cyp26a1 Myh7 Snhg11 Slc43a3 Cdx2 Rhob Bmp8b Cda Taf7l Tnfrsf12a Myl9 Dsp Parp4 Tax1bp3 Specc1 Prss8 Plaur Cers2 Rflnb
Stard8 Reep3 Fhl2 Nfkbiz Gpx8 Nrk Ctsb Pth1r Igf2 Rcbtb2 Calcoco2 Slc6a14 Myo5b Krt8 Sox21 Flnb Nppb Prss23 Efnb3 Dusp9 Klhl13 Meis1 Cyp1a1 Cald1 Smyd2
Rdh10 Gsn Eomes Magt1 Col4a1 Hs6st1 Gata3 Flnc Cnn2 Pdlim2 Morc4 Limch1 Snx9 Scap Anxa5 Col1a2 Hoxb13 Ssbp3 MT2A Eps8l2 Wls Dmgdh Pygl Cdcp1 Cryab
Arl4c Slc27a3 Spats2l Dkk1 Id3 Sh3glb1 Cyp1b1 Golm1 Slc40a1 Fam43a Fabp3 F3 Cxcl10 Tfpi Eif4g3 Fhl1 Cldn3 Mgat4b H1f2 Capn2 Tnnt3 Esx1 Gjb3 Farp1 Tbc1d8
Fabp5 Nmb Bhmt2 Selenos Klf6 Clu Tfap2c Gyg1 Snx14 Krt7 Lrp2 Pam Marveld2 Rbms1 Anxa3 Slc30a2 Ccn1 Ccdc25 Phlda1 Frzb Cxcl16 Tusc3 Flvcr2 Asb9 Elovl1
Fam13b Lgals1 Smad6 Plet1 Tshz1 Ankrd44 Dbndd2 Ncmap Kif21a St8sia1 Cmtm3 Tgfb2 Plpp3 Ets1 Parm1 Chst11 Galnt1 Crim1 Aqp3 Bbx Ak4 Bmp2 Nefm Slc25a24 Anxa1
Tead1 Id4 Itih5 Fgfr1 Tpm4 Krt18 Mbnl3 Plat Rasd1 Sparc Cep350 Samd4 Cpd Gpc1 Rnf103 Lxn H19 Gprc5c Pdzrn3 Tacstd2 Arap2 Selenon Tm6sf1 Rbm39 Fbp2
Tinagl1 Procr Fgfr2 Tmem245 Acta1 Man2a1 Fbxo21 Hacd1 Amotl2 Vnn1 Cldn7 Plin2 Tagln Prickle1 Jun Apcdd1 Mfge8 Sh3bp5 Gadd45b Ccn2 Rbp1 Cmtm8 Hbegf Rnf128 Bpnt2
Serpinb9 Cyp7b1 Klf7 Chdh Tnnt1 Krt19 Clcn5 Tdrd7 Slc30a1 Ovgp1 Cpeb2 Csrp1 Actc1 Pmp22 Vamp8 Creb3 Gal Malat1 Slc30a4 Hip1 Thbs1 Tmem51 Serpine1 Polr2k Lrrc8c
Rgcc Plk2 Perp Dsc2 Wnt6

Down-regulated or lower (182):
Acer2, Actn3, Adam23, Anxa11, Aoah, Aplp1, Apoe, Arhgef3, Armcx1, Bnipl, Calb2, Calca, Camk1d, Camk2b, Camkv, Catsperz, Cbr3, Ccdc106, Ccnd2, Cdhr1, Cdyl, Celf4, Chac1, Cox6b2, Crabp1,
Cradd, Crmp1, Csad, Cth, Dab1, Dapp1, Dmc1, Dpysl3, Efhd1, Egr1, Ell2, En2, Epas1, Ephx2, Eps8, Fah, Fam169a, Fcgr2b, Fetub, Fgf17, Fhod3, Flywch2, Foxp1, Fut9, Gap43,
Gas2, Gbx2, Gfpt2, Glul, Gng3, Gpsm3, Gpt2, Gpx2, Grtp1, Gtsf1l, Hal, Hck, Helb, Hmces, Hopx, Ier2, Ifit2, Ifitm3, Il5, Ina, Inhbb, Irag2, Itpka, Jam2, Kat2b,
Kdm2b, Kdm4c, Klf2, Klhl24, Klhl7, Klk1, Lefty1, Lrrc2, Lrriq4, Ltbp4, Fez1, Mcf2, Mid1ip1, Mkrn1, Morc1, Mov10, Mras, Mtss1, Myb, N4bp3, Ndrg2, Neurod1, Nodal, Nphs1, Nr0b1,
Ntn1, Mia, Pald1, Parp12, Pdcl2, Pde9a, Pdgfc, Phc1, Pitpnc1, Pla1a, Pla2g1b, Plekhf1, Pmel, Pola1, Polr3gl, Pou5f1, Ppp1r1a, Prdm1, Prdm5, Prps2, Psma8, Pycr1, Qprt, Rad51c, Rasgrp2,
Rerg, Rimklb, Rmnd5b, Rpl39l, Sap30, Schip1, Tdh, Sema4a, Septin1, Sfrp1, Sgk2, Sh3gl3, Shisa2, Sinhcaf, Six1, Skil, Slc24a1, Slc27a2, Slc47a1, Slc66a2, Slc7a3, Smarca1, Smarcd3, Snta1, Socs2,
Sox12, Stat4, Stmn2, Tcea3, Tcl1, Tekt1, Tex14, Tgm1, Tm4sf5, Tmem47, Tnfsf11, Tnfsf13, Trim2, Trim37, Trps1, Tspan5, Ttpa, Tuba4a, Ubr7, Uchl1, Vash2, Vat1, Vegfc, Vwf, Zbtb12,
Zbtb8a, Zcchc10, Zcchc3, Zfp62, Zic3, Zic5, Zp3

Study: GSE56853
